Organism: Homo sapiens
Source: Enrichr library LINCS L1000 Chem Pert
Set type: genes differentially expressed after treatment with a drug or compound
Resource: https://clue.io/

Up-regulated or higher (34):
ACKR3, AGL, ANKRD36B, CA2, COL9A2, CXCL14, FABP1, FBP1, FHOD3, FLNA, GALNT6, GGH, HDAC6, ITGAM, LAPTM4B, LYPLA1, MAOA, MAOB, MYLK, PAM, PCK1, PRAME, RETREG1, RGS1, SFRP1,
SLC26A2, SORBS1, SPINK2, SPON1, TES, UCHL1, UQCRH, VIM, XIST

Down-regulated or lower (64):
- DNAJB9 (DnaJ heat shock protein family (Hsp40) member B9)
- DKK1 (dickkopf Wnt signaling pathway inhibitor 1)
- CCNF (cyclin F)
- IDI1 (isopentenyl-diphosphate delta isomerase 1)
- CEMIP (cell migration inducing hyaluronidase 1)
- HMOX1 (heme oxygenase 1)
- ADGRG6 (adhesion G protein-coupled receptor G6)
- HERPUD1 (homocysteine inducible ER protein with ubiquitin like domain 1)
- RBM15 (RNA binding motif protein 15)
- BTG1 (BTG anti-proliferation factor 1)
- ZBTB16 (zinc finger and BTB domain containing 16)
- HEBP2 (heme binding protein 2)
- FOXO1 (forkhead box O1)
- TFAP2A (transcription factor AP-2 alpha)
- H2AX (H2A.X variant histone)
- MAT2A (methionine adenosyltransferase 2A)
- CANT1 (calcium activated nucleotidase 1)
- SLC6A14 (solute carrier family 6 member 14)
- PLK2 (polo like kinase 2)
- MEIS2 (Meis homeobox 2)
- TGIF1 (TGFB induced factor homeobox 1)
- TFPI (tissue factor pathway inhibitor)
- CEBPB (CCAAT enhancer binding protein beta)
- KRT19 (keratin 19)
- CLU (clusterin)
- GPM6B (glycoprotein M6B)
- HES1 (hes family bHLH transcription factor 1)
- LITAF (lipopolysaccharide induced TNF factor)
- MMP7 (matrix metallopeptidase 7)
- BCL7B (BAF chromatin remodeling complex subunit BCL7B)
- DEPP1 (DEPP autophagy regulator 1)
- MYC (MYC proto-oncogene, bHLH transcription factor)
- EIF5 (eukaryotic translation initiation factor 5)
- DNAJB1 (DnaJ heat shock protein family (Hsp40) member B1)
- MKNK2 (MAPK interacting serine/threonine kinase 2)
- ID3 (inhibitor of DNA binding 3)
- RPP38 (ribonuclease P/MRP subunit p38)
- NPY1R (neuropeptide Y receptor Y1)
- TM4SF1 (transmembrane 4 L six family member 1)
- ALOX5 (arachidonate 5-lipoxygenase)
- CITED2 (Cbp/p300 interacting transactivator with ED-rich tail 2)
- ID1 (inhibitor of DNA binding 1)
- AURKA (aurora kinase A)
- KRT15 (keratin 15)
- VGLL1 (vestigial like family member 1)
- DCN (decorin)
- WTAP (WT1 associated protein)
- TUBA4A (tubulin alpha 4a)
- IMP3 (IMP U3 small nucleolar ribonucleoprotein 3)
- CCNE2 (cyclin E2)
- CAMK2N1 (calcium/calmodulin dependent protein kinase II inhibitor 1)
- TBX3 (T-box transcription factor 3)
- IER3 (immediate early response 3)
- IGHM (immunoglobulin heavy constant mu)
- HSPA8 (heat shock protein family A (Hsp70) member 8)
- ID2 (inhibitor of DNA binding 2)
- RARRES1 (retinoic acid receptor responder 1)
- SLC38A2 (solute carrier family 38 member 2)
- DDIT4 (DNA damage inducible transcript 4)
- ZIC1 (Zic family zinc finger 1)
- CADM1 (cell adhesion molecule 1)
- NFIB (nuclear factor I B)
- MPZL2 (myelin protein zero like 2)
- HOXA5 (homeobox A5)

Gene set: LJP006 SKBR3 3H-AZD-5438-3.33
